Gene list: GABRA5 knockdown 96h HA1E
Species: Homo sapiens
Database: Enrichr library L1000 Kinase and GPCR Perturbations
Set type: genes differentially expressed after knockdown, knockout, mutation or overexpression of the named gene
Resource: https://clue.io/

Up-regulated or higher (300):
BCL2, GLRA1, NPY2R, TMPRSS6, ATP8B3, L3MBTL1, SNX15, CLCN4, TAS2R14, SOX18, CCL16, EDA2R, HAPLN1, A4GNT, VPS13C, CPT2, EYA3, VAC14, LRP1, CEND1, ZNF14, DHX34, GIPR, PMS2P3, CIC,
RBMY2FP, GCM1, NDUFAF7, ARPIN, SAGE1, PDPR, CCNJL, HOXB8, H2AP, INVS, GADD45A, PARD6B, ZNF518A, LILRA2, KRTAP1-1, SMIM2, ELAC1, MYO1B, KCNK13, OLIG2, ESRRA, NTF3, RBMXL2, GAD2, RUNX1,
ACTL7A, LCOR, PLSCR2, MT3, GARRE1, WSCD2, IFNA21, ATAT1, URB1, SYNJ2, SLC26A1, RBP4, OR2B6, H4C7, TACR1, PRPF31, GFM1, GLA, PHACTR1, SMOX, GOLGA5, AKIRIN2-AS1, SPINT1, MAP3K20, TMC7,
AMZ2, NPR3, RAB3GAP1, SQLE, HMGCL, ANKRD27, GRK4, OTULINL, MIP, DCAF16, AKAP5, KRTAP9-9, BICDL1, RNF17, HLA-DRB4, GPX5, RGS7, ELOA2, RMC1, ATXN3L, N4BP2L2-IT2, AP4M1, GK2, BDKRB1, ENTREP2,
SP100, TRIM14, SLC10A1, ADD2, JAK3, G3BP1, PRPS1L1, DLGAP2, ZNF235, SLC22A17, HR44, AGGF1, TSKS, CHRNA3, LOC100128640, OR2F2, PCDHGB6, THRA, TEX41, NPAP1, KCNMB2, TTBK2, CADPS, GP5, USP2,
RFX2, EXO5, OR12D3, SLC66A3, CALY, KHDC4, NEUROD4, ANPEP, SNCAIP, TRADD, PSG9, LOC100130331, THTPA, CNTRL, POU1F1, P2RX2, RFPL1S, CARTPT, TUBA3C, CTAGE1, CAAP1, SLC25A30, SPRY4, OPN1SW, SP2,
LGI2, GOLGA8A, TANC2, POU3F3, TOP3A, CYSLTR2, F10, KRT35, BRS3, KHDC1L, PATZ1, REX1BD, FOXE3, BMP15, KLHL35, NR4A1, PEG3, TRIM48, RSL24D1, KCNC2, PCDHA3, BAIAP2L2, ADGRV1, DKK3, FNDC8,
GPATCH4, LOC390940, CCDC57, RAB1B, KRTAP2-4, PRKCE, TOMM20, ZNF835, MGC2889, H2AC6, EPHA5, HCG9, CA5BP1, KLHL24, LECT2, H2BC3, SYT12, CYP2B6, CRY2, ZNF471, GPT, DOK2, BZW2, ASIC4, AKAP17A,
PLAA, ZNF451, CHRNE, APOL2, ZNF480, GNL3LP1, CHAD, ING4, EDIL3, KIAA1654, CHRNB3, MATR3, SOX14, MMP26, DLG4, PTGIR, FAM131A, PLSCR1, CXCR3, APOC4, ZMYM1, NUP88, LOC284244, RHOH, NFIC,
CACNA2D1, PNPLA2, FBXO2, DRG2, ADTRP, TSGA10, CLDN17, RARB, LRTM1, WNT16, STAP2, CRLF2, PACC1, EXTL1, PMS2P4, FUZ, ASPSCR1, MED7, LOC440792, MLNR, UBE2D3, ZNF460, R3HDM1, HES2, MS4A4A,
DHX32, SLC29A3, KHNYN, FAM50B, IFNA1, CAV3, BCAS4, IFNA14, REPS1, ZC3H7B, KRT23, PRO2012, USP29, CNOT4, SMG7-AS1, RNASEL, DKK2, MLXIPL, ORC3, CNKSR1, GPR135, CASP5, TTC12, ASCL3, ADAM18,
MYO5A, DPP3, DSCR4, ZCCHC4, LYN, ZFR2, OR3A2, NCKIPSD, CRYBA2, ENPP4, SMARCD1, CFAP74, ARHGAP1, CUL7, TAF2, ADGRE1, RASAL2, CETN3, DTNB, CEACAM3, GUCA1A, SPINT3, ZNF287, CYP2F1, FGF22

Down-regulated or lower (300):
ACO1 ADAM10 ADAMTS9 AMIGO2 ANAPC5 AOC2 AOC4P AP2S1 ARF5 ARL15 ARL5A ASMT ASPA ATP6V0A1 ATXN7L1 B9D1 BAP1 BTAF1 BTN2A2 BTN3A2 C10orf88 C13ORF41 CASKIN2 CBX3 CCDC40
CCNE2 CCNI CCSER2 CDC14B CDC25C CDC7 CDCA3 CDK8 CDKL1 CELSR1 CEMIP2 CENPN CENPO CEP350 CEP55 CERS2 CGGBP1 CHCHD3 CHUK CLCN1 CLDN14 CLN6 CLSTN3 CMA1 COPS4
COQ3 COQ7 CRTAM CSF2 CYP51A1 DAG1 DARS2 DCX DHCR7 DLEU2 DLL3 DONSON DPF2 DPH5 DZIP3 E2F5 EBF2 EGLN1 EIF5A2 ELF3 ELOVL1 ELOVL2 ENDOG EPHA7 ERLIN2
ERP44 ETF1 EXOSC10 FAIM2 FAT1 FDFT1 FDPS FEZ2 FGF18 FGF3 FKBP15 FRMD4B FXR1 FZD2 GABRA6 GALNT11 GAMT GCDH GDNF GLE1 GNG12 GNGT1 GOLGA1 GPATCH1 GRHPR
GRIA4 GRTP1 GSTCD GTF2A2 GYPE H1-1 H2AC13 H2AC14 HADHB HAVCR1 HGD HIF1AN HIP1 HLA-E HMGA1 HMGB1 HMGXB3 HMOX2 HTR1D IFNA6 IGF1R IL16 IL3 IL36RN INSRR
INTS6 IRF4 ITGA8 ITGB3 JPH2 KAT8 KCMF1 KCNH1 KCNIP2 KDM4C KPNA1 KPNA2 KPNA3 KRT19P2 KRT8P12 LBR LDLR LEMD3 LHX1 LOC100131298 LOC100294145 LORICRIN LRP1B LTN1 MAFB
MAP1LC3B MAP2K5 MAPT MCM10 MCRS1 MED21 MEG3 MEGF6 METTL9 MFAP3 MFAP5 MISP MITF MPP1 MRPL28 MTA1 MTMR7 MYCT1 NCKAP1 NCLN NCOA2 NCOA4 NECAB3 NELFB NFKBIB
NHEJ1 NKX6-1 NMUR1 NOC3L NOX5 NPAS1 NPAS3 NRF1 NUP37 NUP43 PAFAH1B2 PBOV1 PDC PDXK PEF1 PFN1 PHLDB1 PHTF1 PIK3C2G PIN1P1 PITX2 PKN2 PKP4 PLP2 PODXL2
POLR3F PPIB PPP2CB PPP2R5B PPP6C PRDM16 PRSS3 PSEN1 PSMB8 PUM1 PVR PYGM PYGO1 QSER1 RAD51C RAI2 RAN RAPGEFL1 RAX RGS17 RHBDD3 RHEB RNF103 RNF123 RNPEPL1
RRAGA RRS1 RTN4 RUNX2 RXFP3 SCARA3 SCIN SCNN1D SDHC SEC22A SENP5 SEPHS1 SERPINB8 SHANK2 SIGMAR1 SIM1 SKA1 SKP2 SLC25A42 SLC35E1 SLC66A1 SLC7A5 SMARCD3 SMIM7 SNAP91
SNF8 SP140 SPEN SSR1 SSR2 SSTR1 ST8SIA5 STOML2 STUB1 SURF2 SUZ12 SVEP1 SYCP2 TAGLN TAOK2 TAS2R10 TBC1D10B TBX6 TEDAR TES TEX13B TIGD6 TIMELESS TJP2 TPX2
TRAC TRBV10-2 TRIM33 TSPAN4 TSR1 TSR3 TYMS TYW2 UBE2C UBE2H UIMC1 WWP1 YARS2 YEATS4 ZBP1 ZBTB6 ZDHHC17 ZNF205-AS1 ZNF23 ZNF248 ZNF343 ZNF410 ZNHIT1 ZSCAN18 ZYX
